Set: BRD-K88573743_A443654_MDAMB231_24_h_0.04_um
Species: Homo sapiens
Database: Harmonizome dataset LINCS L1000 CMAP Signatures of Differentially Expressed Genes for Small Molecules
Set type: small molecule perturbation
Association: gene-small molecule associations by differential expression of gene following small molecule perturbation
Measurement: gene expression by L1000 assay

Increased expression (29):
1060P11.3, NUP85, CDC42EP3, SAMD4A, GAL, RGS5, PON3, PELI1, EREG, GATA3, MTERF3, PODXL, HHEX, GARRE1, ARPP19, GADD45B, DDX39A, AMFR, HOPX, MYO1B, SPARCL1, CCL20, ARHGAP29, MXRA5, KLK5,
P4HTM, DKK1, H2BC5, CNPY3

Decreased expression (48):
HNMT QSOX1 SPP1 CD69 VCAM1 DUSP1 DUSP4 YBX3 MAPK13 TFPI COL6A3 GDF15 TRIM22 MANSC1 SPON1 SCNN1A DDIT4 LGALS3BP SERPINE2 MMP1 S100P COL1A2 CIRBP AKR1C3 DCN
MAGED1 AKR1C2 SRPX CD52 ERAP2 AGR2 SMARCA2 FXYD3 CTSK SQSTM1 PHKB LAMA4 WWTR1 HLA-DQA1 NPTX2 TOX3 TPSAB1 SORL1 SH3BGRL IFIT1 MAP4K4 SLC16A4 ETV1
